Set: CRCGN015_HEPG2_48H:P03
Species: Homo sapiens
Database: Harmonizome dataset Carcinogenome Chemical Perturbation Carcinogenicity Signatures
Description: acedapsone 10.92 um perturbation at 48 h in HEPG2 (Carcinogenome)
Set type: small molecule perturbation
Association: gene-small molecule perturbation associations by differential expression of gene following small molecule perturbation
Measurement: gene expression by L1000 assay

Increased expression (147):
- P4HTM (prolyl 4-hydroxylase, transmembrane)
- MAMLD1 (mastermind like domain containing 1)
- CD8A (CD8 subunit alpha)
- BAD (BCL2 associated agonist of cell death)
- CLPX (caseinolytic mitochondrial matrix peptidase chaperone subunit X)
- MNAT1 (MNAT1 component of CDK activating kinase)
- AARS1 (alanyl-tRNA synthetase 1)
- TOMM40 (translocase of outer mitochondrial membrane 40)
- IL2RB (interleukin 2 receptor subunit beta)
- NUCB2 (nucleobindin 2)
- MED24 (mediator complex subunit 24)
- CCDC86 (coiled-coil domain containing 86)
- MAPKAPK2 (MAPK activated protein kinase 2)
- RAB31 (RAB31, member RAS oncogene family)
- PIK3R3 (phosphoinositide-3-kinase regulatory subunit 3)
- POLG2 (DNA polymerase gamma 2, accessory subunit)
- CRTAM (cytotoxic and regulatory T cell molecule)
- CASC3 (CASC3 exon junction complex subunit)
- PSMD3 (proteasome 26S subunit, non-ATPase 3)
- CORO1A (coronin 1A)
- CLSTN3 (calsyntenin 3)
- NCKIPSD (NCK interacting protein with SH3 domain)
- RHEB (Ras homolog, mTORC1 binding)
- MARK3 (microtubule affinity regulating kinase 3)
- DENND4B (DENN domain containing 4B)
- IL5 (interleukin 5)
- CLPTM1 (CLPTM1 regulator of GABA type A receptor forward trafficking)
- SLC25A4 (solute carrier family 25 member 4)
- CCL1 (C-C motif chemokine ligand 1)
- IL26 (interleukin 26)
- RMDN3 (regulator of microtubule dynamics 3)
- USP18 (ubiquitin specific peptidase 18)
- ANO2 (anoctamin 2)
- PTPN22 (protein tyrosine phosphatase non-receptor type 22)
- IKZF3 (IKAROS family zinc finger 3)
- ETV7 (ETS variant transcription factor 7)
- BUB1B (BUB1 mitotic checkpoint serine/threonine kinase B)
- ITK (IL2 inducible T cell kinase)
- E2F5 (E2F transcription factor 5)
- SYMPK (symplekin scaffold protein)
- GPR171 (G protein-coupled receptor 171)
- KDELR1 (KDEL endoplasmic reticulum protein retention receptor 1)
- FASLG (Fas ligand)
- UBE2M (ubiquitin conjugating enzyme E2 M)
- ITGAL (integrin subunit alpha L)
- CUL1 (cullin 1)
- RALGPS2 (Ral GEF with PH domain and SH3 binding motif 2)
- TLK2 (tousled like kinase 2)
- ANKRD36C (ankyrin repeat domain 36C)
- GCM1 (GCM transcription factor 1)
- DNM2 (dynamin 2)
- NYNRIN (NYN domain and retroviral integrase containing)
- RASIP1 (Ras interacting protein 1)
- GSK3A (glycogen synthase kinase 3 alpha)
- ITGB7 (integrin subunit beta 7)
- KRT86 (keratin 86)
- IL12A (interleukin 12A)
- GPHRA (golgi pH regulator A)
- ATP8B4 (ATPase phospholipid transporting 8B4 (putative))
- MAP2K2 (mitogen-activated protein kinase kinase 2)
- CLEC2D (C-type lectin domain family 2 member D)
- CD53 (CD53 molecule)
- DENND4A (DENN domain containing 4A)
- ST6GALNAC4 (ST6 N-acetylgalactosaminide alpha-2,6-sialyltransferase 4)
- HELZ (helicase with zinc finger)
- BCAS4 (breast carcinoma amplified sequence 4)
- PSKH1 (protein serine kinase H1)
- CXCR3 (C-X-C motif chemokine receptor 3)
- PPP5C (protein phosphatase 5 catalytic subunit)
- SLC2A2 (solute carrier family 2 member 2)
- SLC4A2 (solute carrier family 4 member 2)
- MED15 (mediator complex subunit 15)
- CRKL (CRK like proto-oncogene, adaptor protein)
- EZR (ezrin)
- CHPF (chondroitin polymerizing factor)
- AP4E1 (adaptor related protein complex 4 subunit epsilon 1)
- ATP5F1B (ATP synthase F1 subunit beta)
- MTSS2 (MTSS I-BAR domain containing 2)
- PSD4 (pleckstrin and Sec7 domain containing 4)
- BTBD2 (BTB domain containing 2)
- PTPN7 (protein tyrosine phosphatase non-receptor type 7)
- MRPL4 (mitochondrial ribosomal protein L4)
- SLC7A5 (solute carrier family 7 member 5)
- NUP155 (nucleoporin 155)
- GZMB (granzyme B)
- DIRAS2 (DIRAS family GTPase 2)
- SLCO4C1 (solute carrier organic anion transporter family member 4C1)
- XCL1 (X-C motif chemokine ligand 1)
- PSMC6 (proteasome 26S subunit, ATPase 6)
- CYP2A13 (cytochrome P450 family 2 subfamily A member 13)
- BBC3 (BCL2 binding component 3)
- TANC2 (tetratricopeptide repeat, ankyrin repeat and coiled-coil containing 2)
- TACO1 (translational activator of cytochrome c oxidase I)
- LSP1 (lymphocyte specific protein 1)
- SLC1A3 (solute carrier family 1 member 3)
- TRAF4 (TNF receptor associated factor 4)
- IL13 (interleukin 13)
- FAM3C (FAM3 metabolism regulating signaling molecule C)
- SRD5A3 (steroid 5 alpha-reductase 3)
- MCF2L2 (MCF.2 cell line derived transforming sequence-like 2)
- INO80B (INO80 complex subunit B)
- NUP205 (nucleoporin 205)
- ATP6V0C (ATPase H+ transporting V0 subunit c)
- FKBP8 (FKBP prolyl isomerase 8)
- TTC13 (tetratricopeptide repeat domain 13)
- ADCY7 (adenylate cyclase 7)
- SLC9A5 (solute carrier family 9 member A5)
- CTF1 (cardiotrophin 1)
- MELK (maternal embryonic leucine zipper kinase)
- GCNT4 (glucosaminyl (N-acetyl) transferase 4)
- IL9 (interleukin 9)
- LGSN (lengsin, lens protein with glutamine synthetase domain)
- PSG5 (pregnancy specific beta-1-glycoprotein 5)
- STAT2 (signal transducer and activator of transcription 2)
- SNAI1 (snail family transcriptional repressor 1)
- RNF19A (ring finger protein 19A, RBR E3 ubiquitin protein ligase)
- RPL29 (ribosomal protein L29)
- PDE6H (phosphodiesterase 6H)
- NR5A2 (nuclear receptor subfamily 5 group A member 2)
- NCR3 (natural cytotoxicity triggering receptor 3)
- CDC42EP4 (CDC42 effector protein 4)
- HLA-A (major histocompatibility complex, class I, A)
- MEST (mesoderm specific transcript)
- TFB2M (transcription factor B2, mitochondrial)
- PDCD6 (programmed cell death 6)
- STAP1 (signal transducing adaptor family member 1)
- DUSP14 (dual specificity phosphatase 14)
- TMEM132A (transmembrane protein 132A)
- SPTBN4 (spectrin beta, non-erythrocytic 4)
- ESRRA (estrogen related receptor alpha)
- RPS6KA4 (ribosomal protein S6 kinase A4)
- CPSF4 (cleavage and polyadenylation specific factor 4)
- SNCAIP (synuclein alpha interacting protein)
- IRF1 (interferon regulatory factor 1)
- SSTR2 (somatostatin receptor 2)
- GALK1 (galactokinase 1)
- GSTA1 (glutathione S-transferase alpha 1)
- EHMT1 (euchromatic histone lysine methyltransferase 1)
- FMO5 (flavin containing dimethylaniline monoxygenase 5)
- H2BC17 (H2B clustered histone 17)
- DNAJA1 (DnaJ heat shock protein family (Hsp40) member A1)
- RCC1L (RCC1 like)
- NRSN2 (neurensin 2)
- GCDH (glutaryl-CoA dehydrogenase)
- DFFA (DNA fragmentation factor subunit alpha)
- REL (REL proto-oncogene, NF-kB subunit)
- GP5 (glycoprotein V platelet)

Decreased expression (101):
- PROM1 (prominin 1)
- ALDH1A1 (aldehyde dehydrogenase 1 family member A1)
- NCK1 (NCK adaptor protein 1)
- ACOT9 (acyl-CoA thioesterase 9)
- ANXA5 (annexin A5)
- HADH (hydroxyacyl-CoA dehydrogenase)
- S100P (S100 calcium binding protein P)
- CIAPIN1 (cytokine induced apoptosis inhibitor 1)
- VPS33B (VPS33B late endosome and lysosome associated)
- LYRM1 (LYR motif containing 1)
- KIFBP (kinesin family binding protein)
- PRRG1 (proline rich and Gla domain 1)
- AGL (amylo-alpha-1,6-glucosidase and 4-alpha-glucanotransferase)
- GTF2E1 (general transcription factor IIE subunit 1)
- DTD1 (D-aminoacyl-tRNA deacylase 1)
- NCK2 (NCK adaptor protein 2)
- NT5C2 (5'-nucleotidase, cytosolic II)
- TBPL1 (TATA-box binding protein like 1)
- XPNPEP1 (X-prolyl aminopeptidase 1)
- THBS4 (thrombospondin 4)
- CCNH (cyclin H)
- CNDP2 (carnosine dipeptidase 2)
- TNKS2 (tankyrase 2)
- UBE4A (ubiquitination factor E4A)
- BMP4 (bone morphogenetic protein 4)
- RWDD3 (RWD domain containing 3)
- PDCL3 (phosducin like 3)
- BTK (Bruton tyrosine kinase)
- ANXA7 (annexin A7)
- MED7 (mediator complex subunit 7)
- NUDT9 (nudix hydrolase 9)
- ZNF706 (zinc finger protein 706)
- MORF4L1 (mortality factor 4 like 1)
- LSM5 (LSM5 homolog, U6 small nuclear RNA and mRNA degradation associated)
- BMP6 (bone morphogenetic protein 6)
- TXNDC9 (thioredoxin domain containing 9)
- PTBP2 (polypyrimidine tract binding protein 2)
- ASAP2 (ArfGAP with SH3 domain, ankyrin repeat and PH domain 2)
- GNG5 (G protein subunit gamma 5)
- IGF2BP2 (insulin like growth factor 2 mRNA binding protein 2)
- LPGAT1 (lysophosphatidylglycerol acyltransferase 1)
- RHOB (ras homolog family member B)
- CFP (complement factor properdin)
- NOSIP (nitric oxide synthase interacting protein)
- JAK1 (Janus kinase 1)
- GGT5 (gamma-glutamyltransferase 5)
- THAP1 (THAP domain containing 1)
- PRNP (prion protein (Kanno blood group))
- PRSS3 (serine protease 3)
- PNPLA4 (patatin like domain 4, phospholipase and triacylglycerol lipase)
- MOSPD2 (motile sperm domain containing 2)
- CAB39 (calcium binding protein 39)
- ACVR1 (activin A receptor type 1)
- SCML2 (Scm polycomb group protein like 2)
- TTC12 (tetratricopeptide repeat domain 12)
- PCNP (PEST proteolytic signal containing nuclear protein)
- MUTYH (mutY DNA glycosylase)
- ZC3H7A (zinc finger CCCH-type containing 7A)
- MED8 (mediator complex subunit 8)
- MAFB (MAF bZIP transcription factor B)
- GCC2 (GRIP and coiled-coil domain containing 2)
- APOO (apolipoprotein O)
- AOPEP (aminopeptidase O (putative))
- PPP2R3C (protein phosphatase 2 regulatory subunit B''gamma)
- PIR (pirin)
- CRYZ (crystallin zeta)
- SMNDC1 (survival motor neuron domain containing 1)
- FAR2 (fatty acyl-CoA reductase 2)
- ZBTB16 (zinc finger and BTB domain containing 16)
- LOC127933115 (uncharacterized LOC127933115)
- DGUOK (deoxyguanosine kinase)
- SCYL3 (SCY1 like pseudokinase 3)
- PTK6 (protein tyrosine kinase 6)
- CCP110 (centriolar coiled-coil protein 110)
- GMPS (guanosine monophosphate synthase)
- RAP1GAP2 (RAP1 GTPase activating protein 2)
- HSD17B11 (hydroxysteroid 17-beta dehydrogenase 11)
- CRYBG3 (crystallin beta-gamma domain containing 3)
- RBMX2 (RNA binding motif protein X-linked 2)
- TXNRD1 (thioredoxin reductase 1)
- SEC11A (SEC11 homolog A, signal peptidase complex subunit)
- SNRPG (small nuclear ribonucleoprotein polypeptide G)
- EXOSC8 (exosome component 8)
- ZFYVE16 (zinc finger FYVE-type containing 16)
- CDKN1B (cyclin dependent kinase inhibitor 1B)
- GLB1L2 (galactosidase beta 1 like 2)
- ANO1 (anoctamin 1)
- CIB1 (calcium and integrin binding 1)
- CMPK1 (cytidine/uridine monophosphate kinase 1)
- CETN3 (centrin 3)
- SLC31A2 (solute carrier family 31 member 2)
- GIN1 (gypsy retrotransposon integrase 1)
- FKBP5 (FKBP prolyl isomerase 5)
- TOR1B (torsin family 1 member B)
- GPR143 (G protein-coupled receptor 143)
- TM9SF3 (transmembrane 9 superfamily member 3)
- PTGS2 (prostaglandin-endoperoxide synthase 2)
- CSNK1G3 (casein kinase 1 gamma 3)
- BBIP1 (BBSome interacting protein 1)
- WASHC3 (WASH complex subunit 3)
- RETN (resistin)
